# CPC014 MCF7 6H-hy-10518-10.0

Organism: Homo sapiens
Source: Enrichr library LINCS L1000 Chem Pert
Set type: genes differentially expressed after treatment with a drug or compound
Resource: https://clue.io/

Up-regulated or higher (81):
- APOBEC3A (apolipoprotein B mRNA editing enzyme catalytic subunit 3A)
- AGPAT1 (1-acylglycerol-3-phosphate O-acyltransferase 1)
- ABCC3 (ATP binding cassette subfamily C member 3)
- TP53AIP1 (tumor protein p53 regulated apoptosis inducing protein 1)
- COPZ1 (coat protein complex I subunit zeta 1)
- NR4A3 (nuclear receptor subfamily 4 group A member 3)
- KDM4A (lysine demethylase 4A)
- KRT13 (keratin 13)
- NR4A2 (nuclear receptor subfamily 4 group A member 2)
- ESR1 (estrogen receptor 1)
- IGFALS (insulin like growth factor binding protein acid labile subunit)
- CHMP1B (charged multivesicular body protein 1B)
- ATP6V0E1 (ATPase H+ transporting V0 subunit e1)
- DDX28 (DEAD-box helicase 28)
- KCNQ1 (potassium voltage-gated channel subfamily Q member 1)
- TGFB2 (transforming growth factor beta 2)
- LOX (lysyl oxidase)
- KRT5 (keratin 5)
- KIF2A (kinesin family member 2A)
- CLOCK (clock circadian regulator)
- CLDN7 (claudin 7)
- LIMCH1 (LIM and calponin homology domains 1)
- ADAM17 (ADAM metallopeptidase domain 17)
- LILRB3 (leukocyte immunoglobulin like receptor B3)
- IGF2R (insulin like growth factor 2 receptor)
- ASRGL1 (asparaginase and isoaspartyl peptidase 1)
- PTMA (prothymosin alpha)
- SMYD3 (SET and MYND domain containing 3)
- FAM50A (family with sequence similarity 50 member A)
- PHC1 (polyhomeotic homolog 1)
- TFDP2 (transcription factor Dp-2)
- ZNF512B (zinc finger protein 512B)
- KRT12 (keratin 12)
- ZMYM6 (zinc finger MYM-type containing 6)
- PTPRC (protein tyrosine phosphatase receptor type C)
- AGRN (agrin)
- IER3IP1 (immediate early response 3 interacting protein 1)
- CARMIL1 (capping protein regulator and myosin 1 linker 1)
- ALDH6A1 (aldehyde dehydrogenase 6 family member A1)
- C1orf56 (chromosome 1 open reading frame 56)
- CPNE6 (copine 6)
- CD82 (CD82 molecule)
- CYP1A2 (cytochrome P450 family 1 subfamily A member 2)
- BRD4 (bromodomain containing 4)
- DICER1 (dicer 1, ribonuclease III)
- BNC2 (basonuclin zinc finger protein 2)
- ASB4 (ankyrin repeat and SOCS box containing 4)
- TGM2 (transglutaminase 2)
- EPS8L1 (EPS8 signaling adaptor L1)
- ASAP3 (ArfGAP with SH3 domain, ankyrin repeat and PH domain 3)
- KNL1 (kinetochore scaffold 1)
- ATXN10 (ataxin 10)
- GTF2E2 (general transcription factor IIE subunit 2)
- KAZN (kazrin, periplakin interacting protein)
- MYO1F (myosin IF)
- CMTM6 (CKLF like MARVEL transmembrane domain containing 6)
- NR2E3 (nuclear receptor subfamily 2 group E member 3)
- TAFAZZIN (tafazzin, phospholipid-lysophospholipid transacylase)
- FLAD1 (flavin adenine dinucleotide synthetase 1)
- ASS1 (argininosuccinate synthase 1)
- CDV3 (CDV3 homolog)
- CPSF7 (cleavage and polyadenylation specific factor 7)
- HAX1 (HCLS1 associated protein X-1)
- CCND2 (cyclin D2)
- BAHCC1 (BAH domain and coiled-coil containing 1)
- ASCC1 (activating signal cointegrator 1 complex subunit 1)
- CAMK2B (calcium/calmodulin dependent protein kinase II beta)
- ENTPD7 (ectonucleoside triphosphate diphosphohydrolase 7)
- TIPARP (TCDD inducible poly(ADP-ribose) polymerase)
- ANGPT2 (angiopoietin 2)
- FLJ20712 (uncharacterized FLJ20712)
- TANK (TRAF family member associated NFKB activator)
- EID1 (EP300 interacting inhibitor of differentiation 1)
- TG (thyroglobulin)
- HBB (hemoglobin subunit beta)
- C6orf120 (chromosome 6 open reading frame 120)
- IQCC (IQ motif containing C)
- NEU2 (neuraminidase 2)
- IDS (iduronate 2-sulfatase)
- ERAL1 (Era like 12S mitochondrial rRNA chaperone 1)
- AMHR2 (anti-Mullerian hormone receptor type 2)

Down-regulated or lower (194):
ABCA6, ABCD2, ABLIM1, ACAT1, ACTB, ADAM22, ADAMTS8, ADCY2, AGRP, AIPL1, ALDOC, ANGPTL2, ANKRD10, ANKRD27, ANKRD36BP2, ANPEP, ANXA5, AOAH, AOC4P, APAF1, APBA1, AQP1, AQP4, ARG2, ARHGAP25,
ARHGAP32, ARHGAP44, ARHGEF12, ARIH2, ASB1, ASGR1, ASMT, ASXL1, ATG12, ATP6AP2, ATP6V0A1, AUP1, AURKB, AVPR1A, B4GALT1, BABAM2, BBS9, BIN3-IT1, BNIP3L, BSPRY, C3, CACNA2D2, CACNB1, CALM1, CAMKK2,
CAPNS1, CAPRIN1, CASP3, CAT, CBX4, CCDC33, CCDC40, CCKAR, CCN2, CCNT2, CD3G, CD4, CD6, CDC25B, CDH1, CELF2, CEP112, CHTOP, CNIH1, COL6A1, COPS7A, CPSF1, CRBN, CREB1, CREBBP,
CRHR1, CSF3, CTF1, CTRL, CX3CR1, CYLD, CYP27B1, CYP4A11, DAP, DAXX, DCP1A, DDX19A, DDX4, DDX41, DEFB1, DENND1C, DGAT1, DHX9, DIAPH3, DICER1, DLAT, DLEU1, DMP1, DNAAF2, DNAJA3,
DNALI1, EDA, EDNRB, EED, EEF1D, EGFR, EID1, ELAC1, ELF5, ERAP1, EVL, EZH1, EZR, FAM13A, FDFT1, FFAR3, FGF6, FKBP8, FLOT1, FUBP3, FUT3, GABRA4, GABRB2, GJB1, GLUL,
GNAI3, GNAL, GNPDA1, GOLGA2, GOSR1, GSK3A, GZMA, GZMH, HAND2, HDGFL3, HFE, HIF1AN, HLA-C, HROB, HSF1, HTATSF1, ICAM3, IGFBP1, IGHM, INAVA, IPO13, JADE2, JMJD6, KAT6A, KHDC4,
KIF14, KIF5C, KLF9, KLHL21, KXD1, LIPA, LPGAT1, MAP2K5, METRN, MNAT1, MTNR1B, MYO10, NALF2, NNT, NOSIP, NUP93, OSGIN1, OXA1L, PHGDH, PSEN2, PSMD2, PSME2, PTPN21, QTMAN, RAC2,
REG1CP, RFC2, RHOV, SESN1, SGCB, SKIC2, SLC19A4P, SLC52A1, SPAG7, STAT1, STAT3, STAT5B, SYP, TAOK2, TMEM97, TSR3, USP14, VAV3, ZNF586
